Organism: Homo sapiens
Source: Harmonizome dataset GEO Signatures of Differentially Expressed Genes for Viral Infections
Set type: virus perturbation
Association: gene-virus associations by differential expression of gene following viral infection
Measurement: gene expression by microarray

Increased expression (300):
OAS3, USP18, PNPT1, SNX6, RRP1, TOR1B, BATF2, PSMA6, RIGI, TENT5A, VNN3P, PIGB, HERC6, ARHGAP27, AP1G1, ISG15, LAMP3, TAP1, MFN1, SAMD9L, NUB1, LPAR6, ATAD3A, WASHC4, HERC5,
MX1, RHBDD1, STX17, RNF149, DCP1A, XAF1, ASH1L-AS1, TTF2, MST1R, PCGF5, EXT1, SP110, SPCS3, MESD, CDKN2B, PAOX, FRZB, FNDC3A, PTPRR, DTX3L, BST2, CYP4V2, HINT3, CASP10, CD274,
PARP12, RNF135, DEGS1, SCARB2, TDRD7, DUSP1, MMAA, PANX1, LIPA, POMP, CHEK2, OAS2, LGALS9C, HCP5, ZNF557, PRKRIP1, USP11, GJC2, ACAA1, APOBEC3D, CCDC144A, USP41P, GBP4, POLR3D, DHX58,
IFIT1, TLR2, IFIT3, MYD88, AIM2, LGALS3BP, GSDMC, PAIP1, ZBTB43, PIGG, KIF5B, HSH2D, RTP4, RNF213, DDX60, WARS1, CCDC9, SLC16A4, DAZAP1, PXK, PML, CSRNP1, SLC31A2, SECTM1, IFIT2,
XRN1, ETV7, TMC8, TRIM22, GPBP1, MCL1, DERL1, SLC15A3, PSME2, SCO2, ISG20, IFNA4, TYMP, TLR3, PHF11, NYX, IFIT5, NIPSNAP3A, EIF2AK2, HESX1, CGAS, H2AC21, PPFIA1, TMEM140, PRAM1,
DYRK1A, TINF2, CCDC71L, ENDOD1, SEC11C, HLA-E, ZNFX1, VANGL1, IFI44L, GAR1, SUSD1, PLEKHA7, BTN3A1, GSTO1, ARAP2, SMCHD1, SSTR2, LOC729737, RNF19B, MICA, PSMA2, SFT2D2, IRF7, TNFSF10, GCA,
GBP3, ZNF655, ATF5, DUOX2, KCTD1, KDM2A, NFKB2, MICB, PCF11, TRIM25, LMO2, RBBP8, LOX, SAMD9, BCAR1, PDPN, PUS1, RNF114, ADM, MR1, ABAT, MPZL2, PLEKHA4, RIPK1, DCAF5,
PHC2, RAB2B, SAA1, HLA-J, IFI35, APOL2, EXOC8, ETV3, GNB4, CALCOCO2, PPP1R3B, NXT2, PRXL2A, PPP2R2A, C1GALT1, CTTN, TMEM128, SLC25A28, SETX, FAM180A, RNF19A, MDM2, ACOT9, SERPINB1, FGD2,
RP2, NUDCD1, PRR13, BTN3A3, ZC3HAV1, HAPLN3, CSRNP2, CCNK, PARP8, SLC18B1, DDX60L, OSMR, STYK1, MICAL1, PABIR3, C6orf62, SERPING1, CYP21A2, HS3ST1, BTN2A2, IRF6, SSR3, CLIC1, SLC24A1, PRPS2,
IFIH1, MYL12B, DHX36, PARP10, STK40, GJB6, HES4, SUB1, TNIP1, WDR36, SLFN5, IER2, IFITM4P, AIDA, SP100, TRIB2, GTF2E1, KBTBD2, ITPKC, PLEK2, IRAK1, APOL3, ASAP2, ZFYVE26, ZRSR2,
TRMT44, TTPAL, SOCS2, USP30-AS1, AZI2, BMPR2, OPTN, RAB8A, MOV10, SP1, IL1RAP, SLFN12, AP5Z1, TOR1AIP1, UBE2F, NEK3, MT1L, HSPA5, LLPH, PSD4, RNF43, TMX1, MOCOS, CYBC1, SELENOS,
ID4, VEZF1, SGF29, MID2, MYL12A, RABGAP1L, UCHL5, PPA1, NDEL1, CASP1, FAM135A, IQSEC2, STAT1, TRIM41, PSMD3, HCG4, MYH14, C1orf116, RGS20, H2AC19, FMR1, BTN3A2, DDO, RABGGTA, FKBP14

Decreased expression (300):
RPL17, OSGEP, SLC4A7, SPHAR, EEF1A1, SMC2, BTBD1, RAD21, RPL15, EPRS1, SBNO1, DHFR2, SELENOH, SLC23A2, ASB1, TMA7, APIP, DDX46, POLE4, INTS3, SEC62, RSL24D1, ANKRD16, FUT8, CD59,
HENMT1, TPM1, ATP6V1E2, BTF3P11, NUDCD2, HDDC2, HECTD1, PLAAT1, MPZL3, SH3BGRL2, LRRC37B, PIGP, RPL6, PPIA, CEP20, COG6, RPL5, HERC2, RPS7, ZXDC, PABPC1, SULT1A2, LINGO1, CCDC90B, RAB4A,
RARS2, ATOSA, RBM17, DFFA, TTC19, ZNF510, NBR1, SAP30, RPLP1, EIF3E, LEPROTL1, IGBP1, SERBP1, CCDC25, AFTPH, H3-3A, AKR1C1, CERK, RPS20, ZNF573, VPS35, ITSN1, DANCR, UBE2E3, RPS6P6,
MAPK13, CSNK1G3, NSA2, TRAK2, HABP4, DELE1, PPP2R3A, TMEM98, FLVCR1, PCNP, ELP1, WDR1, RPL14, PRKX, MTPN, VARS2, TMEM38B, RPL38, CHADL, RPL26, TPRG1L, PPIP5K2, DAD1, MOGAT2, MACROH2A1,
RPS11, GPRASP2, SLC12A2, LSM14A, VPS13A, REV3L, RAI14, MCF2L, RPS3A, RPL7, TSG101, TMX4, IPO5, STEEP1, ZNF25, CLTC, PKIA, MRPS35, KBTBD7, RPL23AP82, RBFA, SDHAF3, RRAGD, CUL5, ETFDH,
TMEM183BP, RMND5A, GID8, POLH, DSTN, VPS28, RPL29P2, PAFAH2, USP3, DIS3L, PCOLCE, GOPC, NF2, SPMAP2, PRADC1, NAP1L2, KAZN, GLRB, RABEPK, FMC1, SMAD2, ARFGAP3, CYB5A, DLD, ZBED8L,
LRPPRC, ANAPC16, BPHL, AGAP10P, PARP16, ST6GALNAC4, ANKRD49, NNT, BLVRB, MTFR1, NARS1, KLHL5, PRDM2, RPL9, LMAN2L, POLR3B, ATP11B, NDUFV3, WDR82, BTF3, LRBA, EXOC4, RPL13, LRIG1, NORAD,
ZNF271P, GSTP1, SWI5, OGT, RPS20P27, CDC42BPA, RPL35A, RPS25, SLC38A6, PSD3, EIF1, CYC1, KRAS, TOP2B, RAD18, BRMS1L, THAP8, GMCL1, ITGAE, SLC37A4, MAPKAPK5-AS1, RALGAPA2, FXR1, TST, SOS2,
COPS4, MAST2, ZNRF1, RETREG1, MYO6, TBCB, SH3GL3, RPL13A, CLOCK, RPS27A, SSR2, PTCD3, MLH3, GPX1, CCNH, PEBP1, ZYG11B, TPGS2, MTOR, EML4, SLC47A2, PAICS, HADHB, CPLANE1, SLC35E3,
DHX35, EHF, TBC1D20, RAB14, ECI1, IAH1, CIAO2A, MACROD2, ATP5PB, SEPHS2, BAZ2B, TSHZ1, TMEM117, DARS1, GATC, DONSON, COPB2, TBC1D14, RFC1, PHF10, ARHGDIB, SATB1, EEF1B2, SLC38A1, CENPF,
TRIM24, CKMT1A, PREPL, HINT1, REXO2, PARP1, EBPL, DPH5, VMA21, IPO9, CLTCL1, MYO9A, SEM1, USP47, ZBED3, PLA2G12A, OAT, B3GAT3, TM9SF2, KPNA2, MTREX, MKKS, CLTA, CHCHD1, KLHL2,
PHKB, TMEM97, C19orf73, AKR1C3, MCCC1, TPT1, IP6K2, NDUFA5, NPL, TMED3, IVNS1ABP, PPP2R5E, CTNNAL1, LOC389831, FAM50B, TCTN3, AGTPBP1, TUSC2, AQR, LAMTOR5, MRPS34, TPP2, LOC100996385, BTBD7, PTPN4

Gene list: A-CA-04-2009(H1N1)_24Hour_23935999_GSE47962
Study: GSE47962
Link: http://www.ncbi.nlm.nih.gov/geo/query/acc.cgi?acc=GSE47962
